BRD-K04548931_-666_MCF7_6.0_h_10.0_um
Homo sapiens, Harmonizome dataset LINCS L1000 CMAP Signatures of Differentially Expressed Genes for Small Molecules

Set type: small molecule perturbation
Association: gene-small molecule associations by differential expression of gene following small molecule perturbation
Measurement: gene expression by L1000 assay

Increased expression (17):
- SAT1 (spermidine/spermine N1-acetyltransferase 1)
- 1060P11.3
- EMP1 (epithelial membrane protein 1)
- HLA-DQA1 (major histocompatibility complex, class II, DQ alpha 1)
- MDFIC (MyoD family inhibitor domain containing)
- VAMP3 (vesicle associated membrane protein 3)
- TMEM45A (transmembrane protein 45A)
- PON2 (paraoxonase 2)
- CD36 (CD36 molecule (CD36 blood group))
- SLC25A14 (solute carrier family 25 member 14)
- RPS4Y1 (ribosomal protein S4 Y-linked 1)
- H1-2 (H1.2 linker histone, cluster member)
- CASP1 (caspase 1)
- SERPINE2 (serpin family E member 2)
- RBKS (ribokinase)
- CETN2 (centrin 2)
- ANXA1 (annexin A1)

Decreased expression (17):
- CDCA4 (cell division cycle associated 4)
- DLC1 (DLC1 Rho GTPase activating protein)
- DNAJB1 (DnaJ heat shock protein family (Hsp40) member B1)
- FASTKD5 (FASTK mitochondrial RNA regulator 5)
- GABPB1 (GA binding protein transcription factor subunit beta 1)
- HES1 (hes family bHLH transcription factor 1)
- IER3 (immediate early response 3)
- MYC (MYC proto-oncogene, bHLH transcription factor)
- NOP56 (NOP56 ribonucleoprotein)
- NXT1 (nuclear transport factor 2 like export factor 1)
- PHLDA1 (pleckstrin homology like domain family A member 1)
- PIK3R1 (phosphoinositide-3-kinase regulatory subunit 1)
- POLR1D (RNA polymerase I and III subunit D)
- SPOCK1 (SPARC (osteonectin), cwcv and kazal like domains proteoglycan 1)
- TBX2 (T-box transcription factor 2)
- TGFBR3 (transforming growth factor beta receptor 3)
- YTHDF1 (YTH N6-methyladenosine RNA binding protein F1)
